# ZNF485

Organism: Homo sapiens
Source: CM4AI KOLF21J CRISPRi Gene Perturbation Atlas, Harmonizome

Up-regulated genes (273):
NPBWR1, SPAG9, ANKRD53, VWA7, FNDC1, GPR26, SLC9C2, AQP6, PLA2G12B, PSAPL1, NEIL3, OOSP3, KCND3, KCNK13, B4GALNT2, TGM1, SCN1B, PFKFB1, SUB1, BAHCC1, PEAR1, ASGR2, CDRT4, MYL10, IGFBP1,
PGR, CPLX4, TMEM134, HYKK, WFDC13, ADGRA1, TNS4, OR4D1, FGF4, PRG3, UBA5, TEX35, PGAM4, HERC2, TIMM50, UBC, MAPK11, TGM4, GABPB2, ADAM12, PLEKHG6, GFRA4, PCDHB9, ABCB11, FCGR3B,
ANKRD62, SCAND1, CLEC18C, REPS1, PCDHB10, SAXO3, MS4A14, CCL5, GH1, CFAP206, ACKR4, H2BK1, KCNA2, IL26, TMEM108, INSL6, ADGRD1, CENPK, PIWIL1, PALM2AKAP2, MSANTD1, OR56A3, GRINA, MS4A7, UBE2NL,
XCR1, TMEM214, PGK2, GMEB1, GIMAP4, THEMIS, FEM1A, GNRHR, AHI1, PDCD1, SPINK4, IGFL2, MUC22, PAX6, NRROS, NRSN1, HSD17B14, GRAP, FRK, ERN2, TTC36, HIGD1C, OR2A7, OR3A1, LRRC36,
CFI, OR51E1, UMOD, DCP1A, GGN, ARL14EPL, FMO2, NHLRC4, CLEC12A, SCGB1A1, LAPTM5, CRACDL, APCDD1L, CAPS, SELE, NDUFC1, BANF2, SLC30A9, ST8SIA4, GRM8, CABP2, ADGRG3, FAHD2B, APOF, LRRK2,
ACSM5, PPP1R27, NTS, SERPINE3, OR8A1, ELK4, TMEM132C, MRAP, ANGPTL5, KALRN, TOMM20L, CLEC7A, PLA2G4D, FAM90A12, GOLGA6A, CLCA1, OTOP2, GATA2, C10orf67, CACNA1S, PODXL, MKNK1, FAM219B, GALR2, MAP3K21,
ATP6V1E1, CBLN3, WFDC9, RSPO1, DNAJC22, DLL4, SCN2B, MIA, EIF2S3B, BNIP2, DSG4, NAT16, UTS2B, DPPA3, TEX53, MFHAS1, PROZ, NPPA, TMEM191B, SYTL3, MAP4, ANKRD36B, CALCA, DGKK, STMN4,
CNGB1, REELD1, PTP4A1, GPHRA, REN, CFH, ELP1, S100A14, GGTA1, SHBG, CEBPE, OR1L8, CNTFR, SOHLH1, GFI1B, SLC5A1, SLC10A5, SLC30A4, CH25H, ANXA2R, SCGN, CASP4, HCST, FADS6, MSMP,
AOC1, MAGEA2, TMPRSS3, CALHM1, AGXT2, SLC3A1, GJD4, RAB6A, INSRR, ZFAND2B, CADPS, MUC17, EVPL, NRBP2, RFX6, SAMD7, THAP6, HSF2BP, ZFAND1, CPLX3, CALHM4, QRFP, RGSL1, CDC23, ZC3H13,
FASTKD1, GNL3, VWA3A, PRG4, MRPL47, DUXB, CYP4A11, LOC124909439, OR2A25, TCN2, HBZ, TPH1, GPR37L1, SLC10A4, PSMD1, IZUMO4, ANKRD66, CD3E, TNR, FHL5, ZNF891, CLDN14, GDF9, CLEC19A, TREH,
ILDR2, RPL22, KL, SRP54, MYL11, ABCA5, NHLRC1, RHCG, GOLGA8K, FAM221B, RBP7, HK3, C11orf16, OXT, TNFRSF14, CLIC6, KLHDC8B, FYB1, HNRNPH1, CA1, PACRG, THSD8, CCDC197
